# haloperidol-2039

Organism: Homo sapiens
Source: Harmonizome dataset CMAP Signatures of Differentially Expressed Genes for Small Molecules
Set type: small molecule perturbation
Association: gene-small molecule associations by differential expression of gene following small molecule perturbation
Measurement: gene expression by microarray

Increased expression (100):
ABHD3, ACAP2, ACSL4, ADK, AP1AR, AP1G2, ARL1, ATP2C1, ATP9B, ATRN, BRCC3, C6, CAST, CCPG1, CFAP74, CLCC1, CPOX, CR1, CRY1, CTH, CTSS, CUL3, CUL4A, DDX3X, DERL1,
DMXL1, DNAJC4, EI24, EID1, EIF4E, ELMO2, EPHX1, FSCN3, GCA, GPR137B, GUSBP3, H4C11, HNRNPUL1, IKZF5, KBTBD4, KLHL20, KLHL7, KRIT1, LGR4, LPP, LTB4R, MAGOHB, MEF2A, MEX3C, MOB3B,
MPHOSPH9, MPP2, MST1, MTF2, NACA4P, NDRG2, PBX2, PIK3R2, PLEK2, PPM1B, PPP1CB, PRELID3B, PTP4A1, QTRT2, RAB29, RASGRP2, RBL2, RBM8A, RCAN1, RECQL, RNASE3, RP2, RPL7, RPS6KB1, SCAPER,
SDHAF3, SHFL, SLC25A24, SLC35A3, SLC4A7, SMG1, SOAT1, SOCS5, SRSF10, STAG2, SUMO1, SYT13, TES, TINF2, TMA16, TRAPPC11, TSN, USF2, WASHC4, WDR19, ZC3H7B, ZC4H2, ZIM2, ZMYM1, ZNF426

Decreased expression (100):
- ATXN2 (ataxin 2)
- KRT38 (keratin 38)
- QPRT (quinolinate phosphoribosyltransferase)
- LANCL2 (LanC like glutathione S-transferase 2)
- RHOH (ras homolog family member H)
- POTEKP (POTE ankyrin domain family member K, pseudogene)
- TRMT2A (tRNA methyltransferase 2A)
- APOC2 (apolipoprotein C2)
- ELP3 (elongator acetyltransferase complex subunit 3)
- ZNF263 (zinc finger protein 263)
- EXOC3 (exocyst complex component 3)
- MGMT (O-6-methylguanine-DNA methyltransferase)
- KIFC1 (kinesin family member C1)
- GSTK1 (glutathione S-transferase kappa 1)
- TRMU (tRNA mitochondrial 2-thiouridylase)
- GRPR (gastrin releasing peptide receptor)
- UBE2NL (ubiquitin conjugating enzyme E2 N like (gene/pseudogene))
- STARD8 (StAR related lipid transfer domain containing 8)
- FOXK2 (forkhead box K2)
- DGKD (diacylglycerol kinase delta)
- AGRP (agouti related neuropeptide)
- NUBP2 (NUBP iron-sulfur cluster assembly factor 2, cytosolic)
- GMEB1 (glucocorticoid modulatory element binding protein 1)
- SGK2 (serum/glucocorticoid regulated kinase 2)
- STARD3 (StAR related lipid transfer domain containing 3)
- DDX54 (DEAD-box helicase 54)
- ACP6 (acid phosphatase 6, lysophosphatidic)
- BAHCC1 (BAH domain and coiled-coil containing 1)
- CES3 (carboxylesterase 3)
- RAB3IL1 (RAB3A interacting protein like 1)
- PPM1G (protein phosphatase, Mg2+/Mn2+ dependent 1G)
- FBXW4 (F-box and WD repeat domain containing 4)
- GPS1 (G protein pathway suppressor 1)
- CD248 (CD248 molecule)
- FAM86B1 (family with sequence similarity 86 member B1 (gene/pseudogene))
- CTAGE9 (CTAGE family member 9)
- ODF2 (outer dense fiber of sperm tails 2)
- AVEN (apoptosis and caspase activation inhibitor)
- CCNP (cyclin P)
- S1PR4 (sphingosine-1-phosphate receptor 4)
- SLC35C1 (solute carrier family 35 member C1)
- UNC93B1 (unc-93B1 regulator of TLR signaling)
- PLA2G7 (phospholipase A2 group VII)
- CD1A (CD1a molecule)
- EHD4 (EH domain containing 4)
- NUP58 (nucleoporin 58)
- HSPA14 (heat shock protein family A (Hsp70) member 14)
- WDR13 (WD repeat domain 13)
- TMEM242 (transmembrane protein 242)
- SLC9A1 (solute carrier family 9 member A1)
- TRIM26 (tripartite motif containing 26)
- C6orf47 (chromosome 6 open reading frame 47)
- PCSK7 (proprotein convertase subtilisin/kexin type 7)
- DHDDS (dehydrodolichyl diphosphate synthase subunit)
- CD320 (CD320 molecule)
- PSTPIP1 (proline-serine-threonine phosphatase interacting protein 1)
- PITPNM1 (phosphatidylinositol transfer protein membrane associated 1)
- VRK2 (VRK serine/threonine kinase 2)
- PTPRCAP (protein tyrosine phosphatase receptor type C associated protein)
- SDF2L1 (stromal cell derived factor 2 like 1)
- BCL7C (BAF chromatin remodeling complex subunit BCL7C)
- LDAF1 (lipid droplet assembly factor 1)
- ZSCAN9 (zinc finger and SCAN domain containing 9)
- ADM2 (adrenomedullin 2)
- MACO1 (macoilin 1)
- LHFPL2 (LHFPL tetraspan subfamily member 2)
- GSDMD (gasdermin D)
- CCZ1 (CCZ1 vacuolar protein trafficking and biogenesis associated)
- MICALL2 (MICAL like 2)
- DUS1L (dihydrouridine synthase 1 like)
- TMPRSS6 (transmembrane serine protease 6)
- ARG1 (arginase 1)
- DHX38 (DEAH-box helicase 38)
- ARMC6 (armadillo repeat containing 6)
- KIFAP3 (kinesin associated protein 3)
- AMT (aminomethyltransferase)
- ERMP1 (endoplasmic reticulum metallopeptidase 1)
- PMEL (premelanosome protein)
- DNAJC1 (DnaJ heat shock protein family (Hsp40) member C1)
- CFAP298 (cilia and flagella associated protein 298)
- PEMT (phosphatidylethanolamine N-methyltransferase)
- ADM (adrenomedullin)
- KLHL12 (kelch like family member 12)
- CNP (2',3'-cyclic nucleotide 3' phosphodiesterase)
- LRRC42 (leucine rich repeat containing 42)
- CRADD (CARD and death domain containing adaptor protein)
- IRF2BP1 (interferon regulatory factor 2 binding protein 1)
- TARS2 (threonyl-tRNA synthetase 2, mitochondrial)
- STRA13
- TRAIP (TRAF interacting protein)
- CYP27B1 (cytochrome P450 family 27 subfamily B member 1)
- FANCF (FA complementation group F)
- ZNF536 (zinc finger protein 536)
- EXOSC10 (exosome component 10)
- FBXW7 (F-box and WD repeat domain containing 7)
- SLC5A5 (solute carrier family 5 member 5)
- ATF7IP2 (activating transcription factor 7 interacting protein 2)
- ZNF189 (zinc finger protein 189)
- ERCC2 (ERCC excision repair 2, TFIIH core complex helicase subunit)
- HK1 (hexokinase 1)
